Organism: Homo sapiens
Source: Enrichr library LINCS L1000 Chem Pert
Set type: genes differentially expressed after treatment with a drug or compound
Resource: https://clue.io/

Up-regulated or higher (62):
EPRS1 WASHC3 INVS GMNN LAMB4 NR4A3 CA12 CRISP1 CRK MSH6 CES2 PMAIP1 DNAJC9 CBFA2T2 MTMR8 CR2 CYCS DICER1 NR0B1 EXT1 NR0B2 SLC26A1 ARHGAP28 RPL39L MLEC
CDH3 CHRND DTL GNB5 GPR12 ABL1 AMZ2 DLGAP4 CHM SMC1A BATF EP400 CLPX FERMT2 PTK2B NOTCH1 CLCN7 DLGAP1 CACYBP INF2 ALG12 CHMP2B NAXD CDK2 LINC00115
PMVK TMT1A CRISP3 MTHFD2 CHRDL1 RAP2A CFAP45 HSPA1L PCLAF DSG2 OPRM1 NAV2

Down-regulated or lower (20):
AP1S1 EHD1 XBP1 ADCY2 ABHD5 ETV6 CD69 RAB11B ATG3 BIRC3 AP3D1 HNRNPH2 REX1BD ARG2 ATF7IP CDC42BPA CACNB1 AP1S2 ARHGAP25 BRCA2

Gene set: CPC006 HA1E 24H-imodium-10.0
